Organism: Homo sapiens
Source: Enrichr library LINCS L1000 Chem Pert
Set type: genes differentially expressed after treatment with a drug or compound
Resource: https://clue.io/

Up-regulated or higher (68):
AASS, ABCA1, ABCC3, ACO2, ADAM11, ADCY2, ALMS1, AP1S1, APBB2, ARID4B, ARID5B, ASIC2, BBS9, BNC2, CAPRIN1, CCL5, CLEC4A, COA1, COPS8, CRB1, CTRL, DMPK, DNAI2, EBP, EHMT1,
EPS15, ESR1, FBL, FDFT1, FGA, FUBP1, GOLGA2, GPR137, HDAC6, HEMK1, HK1, HNF4A, IGF1R, IL16, IL6ST, ITGA8, KCNJ12, KRT31, MAGOHB, MAP2K5, NPEPL1, NPHP4, NUDT7, PDE4DIP, PIGH,
PKLR, PPIL2, PTK2B, RAC2, REEP4, RETREG2, RPA1, RREB1, SATB1, SMNDC1, SOX11, STK38, SYNGR3, TBC1D1, TMCO1, USP14, WNT7A, WSB2

Down-regulated or lower (28):
ARID1A, HMOX2, CD68, YRDC, PTPRC, AMOT, FAT1, IGFBP1, ABHD5, GPR153, ANO2, ATXN2L, TJP1, ELP1, NRCAM, ZNF862, CEP135, ZNF91, PTPRF, RRN3, AAGAB, CEP104, GMDS, ERG, BCL11A,
APOOL, TOX4, GRN

Set: CPC004 MCF7 6H-triciribine-10.0
